# PTEN_DELETION_GDS2446_710_human_HCT116 colon cancer cells

Organism: Homo sapiens
Source: Harmonizome dataset GEO Signatures of Differentially Expressed Genes for Gene Perturbations
Set type: gene perturbation
Association: gene-gene associations by differential expression of gene A following perturbation of gene B
Measurement: gene expression by microarray

Increased expression (252):
CLCA4, ZBTB7B, DHX29, NACA2, ITIH2, ZPBP, SUMO1, IL32, PRR16, SMURF1, BBC3, MAGEB4, ALG3, SLCO4A1, FOXC2, ZNF80, RASSF4, MGC4859, ERN2, WIF1, ZNF157, STRA6, MMP1, STX18, ASCL2,
ZNF282, DNA2, ARF5, CHRDL1, LRP10, EMP3, CD9, SERPINA5, ABHD3, AASDHPPT, GABRQ, OR2F2, CAMKV, GASK1B, NLGN4Y, ADD1, PNLIP, MC3R, RETREG1, CCL16, ITGA4, CBX3, MEAF6, EXOC6B, TNFRSF4,
LPAR4, RSAD2, EMG1, DENND2A, NAMPT, TM9SF3, SLC16A5, ICAM3, GK3, SH3BP2, NIPBL, GYS2, CD40LG, EDIL3, DCTN3, MIR622, IFI44, TFDP3, CHD1, DRD1, AMBN, SLC46A3, CFHR2, LZTR1, KCNV2,
MKRN3, SLITRK3, FRMPD4, PDE6D, DRD4, NLGN1, SCN1A, PPT1, PTX3, OSGIN1, SRD5A3, CDC37, ABCG5, CCDC69, NAALAD2, ZNF549, GPR183, KCNJ1, SLC2A4, PRKAA2, C3orf36, IMPG1, NDEL1, NOL4, TMEM87A,
RPS5, GSTM1, LIPG, PLN, KCND2, GCNT2, ANKRD28, MAP3K8, TAF15, FBXO28, MEG3, TSEN34, HTR1B, KCNJ13, SERPINA7, MCF2L2, ANO2, MAN2A2, EPB41L5, ARHGDIB, VENTXP1, ZNF510, ITGA1, RYK, SPOCK1,
MANSC1, PAK2, ZBBX, PIGG, DDX23, HPGDS, RGS10, EHF, GVINP1, TXNDC15, FYCO1, BCL2A1, RPL7, STAP1, SIDT1, PIGF, RNF38, PRKY, RFXAP, OR2H2, GCM2, PRKAG1, ATP5F1B, RPL27A, CUEDC1,
ZNF253, UBN1, PLEKHG6, TMEM47, SDK2, INSL5, ARMCX5, ZNF254, PFKM, MELTF, ATP2A3, YWHAB, MAGI1, TTC39A, AFG3L2, PSMD2, LAMP1, ZNF839, GNG10, LMNA, H3C7, DNAJA3, SPIB, UBAC1, THADA,
STATH, PPEF2, ALDH1A3, KRTAP2-4, SASH3, CAPNS1, GLRA2, RHOBTB1, CDH16, P2RY2, CPA4, NID2, PILRA, DAZAP2, GPC3, APOF, BTC, IKZF2, LEMD3, GMPR2, GMIP, ARHGEF1, DEFB126, TNFRSF10C, SLC25A31,
RING1, MTA2, FAM50A, PLXNA3, PLCB4, KLHL20, KLHL28, GPN2, NAG18, SLC12A8, EPHA7, MAPK9, TYW1, SYCE1L, TM4SF5, RBM22, LRRC14, ELN, LAPTM4A, MRPL13, APOL3, PTP4A1, AKAP10, FGF14, UBE2B,
MMP10, AKR1C3, TTC21B, HRAS, CLCA3P, PNN, ZNF562, F11, MYL5, PGM3, CACNA1C, ERCC3, PCNP, ZYX, RPE65, COMMD9, KLRC3, CD55, PRPS1, ICAM4, ZNF668, IL9, FCGR2B, SH3BGR, KLRF1,
POU3F4, CARHSP1

Decreased expression (210):
HTR2B, TMSB4Y, CDC27, GPR3, TRIM58, GSC2, ATP2C2, SSTR1, SMO, LRRC2, GANAB, NDOR1, CLEC2B, KNL1, IFT27, TRPM4, NRTN, ESF1, CADM1, VPS28, GFM1, GJA1, SGCG, TMF1, REPS2,
HLCS, MEX3C, GK2, SLC5A12, STOML2, CYP20A1, SLC6A8, TULP1, ID2B, IGFBP1, NUDT18, RARS2, SPINT2, EBAG9, CLCA2, MT1M, RBM4, SIM2, PYGM, RGS2, ZSCAN18, RPS25, CYP11B2, RGS1, PLAG1,
ELANE, SAMSN1, BARX2, PLEKHO1, SELENOP, TNFRSF1B, BCORL1, CES2, ADAM12, DDX3Y, PCDHA10, AKAP5, SPAG16, RPL22, GYPE, TEX13B, TCF7L1, F9, TNIP2, CDK18, STAB2, FRS2, RPS4Y1, IFNA8, GPC5,
CCNJ, FES, BTF3P11, IRAK3, ST6GALNAC2, DUSP2, MAP4K3, PPP1R13B, KDELR2, KLHL11, ROGDI, POU2AF1, H3C2, ZNF493, TSHZ2, OMP, ARHGAP44, NME1, VPS50, RAB3IL1, CEBPA, GPR22, BAGE, ZFY, DGUOK,
RGR, EXOSC1, HDAC7, PSMA2, DDX5, GOSR1, MMS19, SOD2, SCGN, BMP4, MOSPD1, OGA, MRPL23, SSTR5, ZNF451, TMED10, PPIA, USP9Y, PTGER1, OXTR, PPP1R3A, RNF138, TGFBI, FAM169A, ZNF492,
OGDHL, ANKRD1, PSG11, TRPM3, PFDN4, RPN1, CSH2, FEZF2, MMRN1, ZC3H11A, CD14, SNAP91, CBY1, POF1B, NRBF2, LOC100507630, ANP32A, RIT2, KIAA0509, DTX4, GMEB1, SNRPN, CACNG1, GTF2H1, PTGFR,
HTR4, FN3KRP, PTPRN, PELP1, ROBO1, CLCC1, HOXB13, FSCN1, TOX3, PWP1, PARP11, CYP4A22, TIGD6, DNAH7, SYT2, THAP12, SF3B5, SCAI, TACC1, TRAF2, COL17A1, MTHFD2, TCF3, ARHGEF7, DECR1,
LY75, FOXH1, H2AC11, RPL11, RPS7, NDUFC2, FIS1, H2BC8, FRMD1, FOXL2, STEAP4, CAPZA2, ATN1, ASCC1, FABP6, ITGAL, PELI2, ZNF331, FCGR1A, BTBD7, ARG1, TTC12, CLEC7A, EIF1AY, CORO2B,
RPL19, MGA, IZUMO4, MRM1, RAG2, APBB1IP, RAB15, MEGF8, COPZ2, SENP2

Study: GDS2446
Link: http://www.ncbi.nlm.nih.gov/geo/query/acc.cgi?acc=GDS2446
